# MSMO1

Organism: Homo sapiens
Source: CM4AI KOLF21J CRISPRi Gene Perturbation Atlas, Harmonizome

Up-regulated genes (328):
ALKAL1, WDR90, RAD21L1, PRDM1, PLCL1, LPGAT1, CSPG5, WBP2NL, ADCY10, ZNF23, DHRS4, GDNF, NLRP2, SCUBE3, CLN8, C10orf90, ABCC3, SLC9B2, SLCO4C1, ME2, CA4, ADGRD2, LRRC55, SPACA9, ABCA9,
TLDC2, CASS4, ZNF311, ERICH5, RPL21, USP33, ILDR2, KBTBD3, RBBP8NL, MEDAG, HLA-DOB, TMEM185B, PCSK2, C3orf22, CITED1, PWWP3B, NWD2, GLRB, MTAP, SCGB1A1, CRYAB, PCDHGB6, TMEM177, PCDHGA12, E2F5,
AKR1C1, GPR84, PLP2, RTL5, TENT5D, MAP10, FGFR1, CASP10, MEIS1, FGF20, KMO, CYGB, GAPDHS, DGKI, MAP1A, ABHD11, STX1A, WWOX, PRSS35, CLTRN, IL17B, MICALL2, KLK5, TTLL9, GBP3,
FTL, KLHL34, SH2D3C, CELF6, KLK1, SMIM12, SLC38A2, FRRS1L, RAB33B, CCDC33, DNAAF8, LIPH, CXCL16, TECTA, ATG4D, MMRN2, TFEB, TTC1, CFAP61, SLC47A1, IFIT5, ECEL1, PRH2, KLK15, ZNF671,
C1QTNF12, ZIC1, NLRC5, P2RY11, ABCB11, MDGA1, CD34, TGFB3, ZFP3, ART3, SMIM45, THBD, TREH, AJAP1, FSHR, CLIP4, KCNJ9, ALDH1L1, KCNK7, WNT9A, TOGARAM2, RIC8B, EPX, USP9X, ZNF534,
NANOS3, HSH2D, TLE2, AVIL, BBS5, CES3, MYB, IFI27, ALOX15B, SCCPDH, TMIE, TIMM22, IL32, SRD5A2, CFAP107, TIMM9, PCDHGA5, FAM43A, USP35, UPB1, MMP28, LVRN, SLC37A2, SHC4, CD8B,
PYDC1, ZBTB42, SMIM36, DMP1, CHMP2B, HPS6, DND1, CHP2, ASIC4, AOC3, APEX1, KIAA0513, GDF5, CCDC181, HS3ST2, HSF5, DPPA2, MTBP, ADM2, ATP8B4, BEAN1, H2BC8, FAM50B, CRHR1, MTR,
F11, C2, ARSL, PIP5K1A, ZDHHC22, TSGA13, RUFY4, ATP13A1, TMEM45B, DNAAF19, MYO16, WDR81, IMPG1, PRSS55, NKX6-2, PDZRN4, SLCO1C1, KLRF2, ABI3, DPYS, PODNL1, MYL3, MUCL3, OR52P1, CLPSL1,
KCNJ15, PYCR3, FAM131B, CABCOCO1, ZNF471, EXO5, SH2D4B, DHRSX, ZBED8, SPAM1, C16orf96, PPP2R5B, GALNTL6, PLA2G10, ARHGEF37, ANKRD45, TMEM59L, ADAMTS14, TCIRG1, MAN2C1, CDC42EP2, ABHD12B, LDHD, C6orf52, TNFSF12,
ICAM4, INKA1, WDR64, GIP, C2CD4C, CYB5A, MIEF2, FPGT, TNS2, CD96, CLEC3A, TAS2R46, TMEM217, AGPAT2, SHLD3, ENTPD2, ZNF540, LRRC10B, CD79B, DUSP28, SLC5A6, POU5F2, PRSS57, PLXNA4, SLC6A11,
MUC5B, ARHGAP27, CD200R1L, BNIP1, CAPS, TECTB, H2AC13, TLN1, ATF7IP2, ACTRT3, RDH5, MLLT6, TTC21A, TDRD6, TMC8, LDB3, FBLL1, ARTN, SPON2, DRC11, CUBN, NKPD1, NPY5R, LRRC63, SYNGR1,
TTLL11, SPIB, TXNIP, DEF6, H2BC17, UPK1B, CST6, BCAN, CARD18, BHMT, TPGS1, TCL1A, CFAP54, FOSL2, KCNRG, FES, SLCO2A1, LBX2, SLC38A3, CIMAP2, FAM209B, TRDN, UPK3A, PAPPA2, C3orf62,
ZNF470, ABCA12, RAB3IL1, SMIM24, DCAF12L2, NPIPA2, MFAP5, CCDC63, PLCZ1, CCDC196, SOWAHD, KPNA7, APBA1, OR6A2, RELT, ZNF570, EZH1, NOX3, GPR87, CHST2, IL11, GCNT7, FPR2, CYP4Z1, ZKSCAN3,
GPRASP1, INSRR, PDGFRL
